Set: Entecavir (monohydrate)_AN3 CA
Species: Homo sapiens
Database: Harmonizome dataset Tahoe Therapeutics Tahoe 100M Perturbation Atlas
Description: Entecavir (monohydrate) perturbation in AN3 CA cell line (Tahoe Therapeutics)
Set type: drug perturbation
Association: gene-drug perturbation associations by differential expression of gene following drug perturbation
Measurement: gene expression by RNA-seq

Increased expression (100):
- PDE4D (phosphodiesterase 4D)
- PRKG1 (protein kinase cGMP-dependent 1)
- CADM2 (cell adhesion molecule 2)
- NPM1 (nucleophosmin 1)
- HNRNPU (heterogeneous nuclear ribonucleoprotein U)
- IMMP2L (inner mitochondrial membrane peptidase subunit 2)
- JMJD1C (jumonji domain containing 1C)
- GBE1 (1,4-alpha-glucan branching enzyme 1)
- ZNF292 (zinc finger protein 292)
- ZEB1 (zinc finger E-box binding homeobox 1)
- TEAD1 (TEA domain transcription factor 1)
- NFIB (nuclear factor I B)
- ACTG1 (actin gamma 1)
- TMSB4X (thymosin beta 4 X-linked)
- MATR3 (matrin 3)
- FGFR1 (fibroblast growth factor receptor 1)
- BBX (BBX high mobility group box domain containing)
- NAMPT (nicotinamide phosphoribosyltransferase)
- TRA2A (transformer 2 alpha homolog)
- PCM1 (pericentriolar material 1)
- GPC6 (glypican 6)
- YWHAE (tyrosine 3-monooxygenase/tryptophan 5-monooxygenase activation protein epsilon)
- SPAG9 (sperm associated antigen 9)
- FNDC3B (fibronectin type III domain containing 3B)
- ACSL3 (acyl-CoA synthetase long chain family member 3)
- UTRN (utrophin)
- USP9X (ubiquitin specific peptidase 9 X-linked)
- HNRNPA2B1 (heterogeneous nuclear ribonucleoprotein A2/B1)
- EEF1A1 (eukaryotic translation elongation factor 1 alpha 1)
- LPP (LIM domain containing preferred translocation partner in lipoma)
- LDHA (lactate dehydrogenase A)
- SLC38A2 (solute carrier family 38 member 2)
- QKI (QKI, KH domain containing RNA binding)
- CDC73 (cell division cycle 73)
- BCOR (BCL6 corepressor)
- TSHZ2 (teashirt zinc finger homeobox 2)
- MACF1 (microtubule actin crosslinking factor 1)
- HSP90AB1 (heat shock protein 90 alpha family class B member 1)
- SKAP2 (src kinase associated phosphoprotein 2)
- KDM5B (lysine demethylase 5B)
- YWHAZ (tyrosine 3-monooxygenase/tryptophan 5-monooxygenase activation protein zeta)
- WSB1 (WD repeat and SOCS box containing 1)
- ARHGAP5 (Rho GTPase activating protein 5)
- EXOC4 (exocyst complex component 4)
- MKLN1 (muskelin 1)
- TBL1XR1 (TBL1X/Y related 1)
- AHNAK (AHNAK nucleoprotein)
- EXT1 (exostosin glycosyltransferase 1)
- ZBTB20 (zinc finger and BTB domain containing 20)
- SUCO (SUN domain containing ossification factor)
- RAB1A (RAB1A, member RAS oncogene family)
- UBR5 (ubiquitin protein ligase E3 component n-recognin 5)
- SMYD3 (SET and MYND domain containing 3)
- TTC17 (tetratricopeptide repeat domain 17)
- FN1 (fibronectin 1)
- CTNNA1 (catenin alpha 1)
- SSH2 (slingshot protein phosphatase 2)
- PLOD2 (procollagen-lysine,2-oxoglutarate 5-dioxygenase 2)
- MARCHF7 (membrane associated ring-CH-type finger 7)
- HIF1A (hypoxia inducible factor 1 subunit alpha)
- ARID1B (AT-rich interaction domain 1B)
- FUT8 (fucosyltransferase 8)
- EIF1 (eukaryotic translation initiation factor 1)
- MMP16 (matrix metallopeptidase 16)
- KMT2E (lysine methyltransferase 2E (inactive))
- EIF4A1 (eukaryotic translation initiation factor 4A1)
- SIK3 (SIK family kinase 3)
- SFTPA2 (surfactant protein A2)
- PDE4B (phosphodiesterase 4B)
- CUX1 (cut like homeobox 1)
- DST (dystonin)
- ATG10 (autophagy related 10)
- MED13 (mediator complex subunit 13)
- BDP1 (BDP1 general transcription factor IIIB subunit)
- STAG2 (STAG2 cohesin complex component)
- MYO9A (myosin IXA)
- COL1A2 (collagen type I alpha 2 chain)
- AKAP13 (A-kinase anchoring protein 13)
- SLMAP (sarcolemma associated protein)
- ASAP1 (ArfGAP with SH3 domain, ankyrin repeat and PH domain 1)
- RANBP17 (RAN binding protein 17)
- NFAT5 (nuclear factor of activated T cells 5)
- FCHSD2 (FCH and double SH3 domains 2)
- PUM2 (pumilio RNA binding family member 2)
- ZFR (zinc finger RNA binding protein)
- ANLN (anillin, actin binding protein)
- FOXP1 (forkhead box P1)
- HSPD1 (heat shock protein family D (Hsp60) member 1)
- NKTR (natural killer cell triggering receptor)
- TRA2B (transformer 2 beta homolog)
- CAPRIN1 (cell cycle associated protein 1)
- ERO1A (endoplasmic reticulum oxidoreductase 1 alpha)
- VAPA (VAMP associated protein A)
- PLEKHB2 (pleckstrin homology domain containing B2)
- ASCC3 (activating signal cointegrator 1 complex subunit 3)
- SOX6 (SRY-box transcription factor 6)
- CCNY (cyclin Y)
- HMGA2 (high mobility group AT-hook 2)
- JAZF1 (JAZF zinc finger 1)
- MICU1 (mitochondrial calcium uptake 1)

Decreased expression (100):
MEST, VIM, RPS6, FTL, RPL19, RPS8, LOC112694756, MGP, RPS23, VEGFA, GAPDH, RPS17, RPS19, PTMA, MSRB3, COX4I1, AKAP9, PKM, SOX4, CALD1, P4HB, RPLP2, UBAP2, RPL12, TUT4,
S100A9, RPL5, PAIP2, RBM27, TMSB10, PPP3R1, EGR1, ID2, TIMP1, LARP1, MDN1, SLC6A8, RPL7A, PDGFC, MT2A, SRRM1, RPS14, PRKACB, RPS27, LINGO2, SLK, SAMD4B, PFN1, TSC22D2, ECHDC1,
YBX1, IGF2, RPS15, TMEM117, RPL31, SRRM2, ATXN2, EEF1G, DNAJC1, LNX1, UBR1, TMEM59, MRC2, PITPNB, NDUFS6, FNBP4, SKIC3, SECISBP2L, PPDPF, MGA, OSBPL3, RPLP0, GOLPH3, UBB, RPL13A,
NDEL1, ZNF695, DCAF7, RPL36AL, EEF1D, ZNF207, RPL35, TBCA, NUCB2, PIK3C2A, RPS2, ZNF236, ASH1L, DHX36, RPS29, SUCLG1, RPL36, RC3H2, RPS11, ATP5F1B, SRSF3, THBS1, VKORC1, ATRN, FTH1
